CPC002 VCAP 24H-gr 55562 dihydrochloride-10.0
Homo sapiens, Enrichr library LINCS L1000 Chem Pert

Set type: genes differentially expressed after treatment with a drug or compound
Resource: https://clue.io/

Up-regulated or higher (64):
ACAA2, ACTG1, ADAM17, ALOX5AP, ARHGEF3, ARID4B, ASB4, ATG12, ATP2B1, ATP6V0E1, AURKA, BATF, BBS7, BCR, BET1, BMP3, CALM1, CASKIN2, CCHCR1, CCL18, CDH2, CGREF1, CLPP, CMPK1, CNKSR1,
COL19A1, COPZ1, CPNE3, CUL5, CXCR1, DCHS1, DECR1, DENR, DNAJC12, DNAJC4, DPF2, DPYD, DSG2, DYNLL1, EEF1D, EIF1AX, EIF2B3, ERG, EYA2, FOXG1, GART, GNA15, GTF2F1, HCCS, HEMK1,
HTRA1, INF2, KAZN, NAXD, NOL3, NOTCH1, NRF1, NTRK2, NVL, PRKCQ, RASGRF1, TIPARP, XBP1, ZSCAN2

Down-regulated or lower (34):
ABHD2, ADGRE3, AMH, ARL1, BAD, CDC16, CYP2D6, DDX4, EED, EGFR, ENPP1, EPS8L2, ETS1, GABRR2, GMFB, GPLD1, H2AC8, HNRNPL, HUS1, IFT122, IKBKE, ITIH4, KDELR2, KTN1, NENF,
NPM1, PIGH, PRPF18, PSG6, PTPRC, SACK1E, TANC2, TRAM2, WASF3
